Organism: Homo sapiens
Source: Enrichr library LINCS L1000 Chem Pert
Set type: genes differentially expressed after treatment with a drug or compound
Resource: https://clue.io/

Up-regulated or higher (76):
- AAGAB (alpha and gamma adaptin binding protein)
- ACKR1 (atypical chemokine receptor 1 (Duffy blood group))
- ADRB2 (adrenoceptor beta 2)
- AKR1C1 (aldo-keto reductase family 1 member C1)
- ALDH3A2 (aldehyde dehydrogenase 3 family member A2)
- ALDH4A1 (aldehyde dehydrogenase 4 family member A1)
- ANAPC5 (anaphase promoting complex subunit 5)
- ANK2 (ankyrin 2)
- ARHGDIA (Rho GDP dissociation inhibitor alpha)
- ARIH1 (ariadne RBR E3 ubiquitin protein ligase 1)
- ASB4 (ankyrin repeat and SOCS box containing 4)
- ASMTL-AS1 (ASMTL antisense RNA 1)
- ATP5MJ (ATP synthase membrane subunit j)
- ATP6V0A1 (ATPase H+ transporting V0 subunit a1)
- ATXN2L (ataxin 2 like)
- BAD (BCL2 associated agonist of cell death)
- BTD (biotinidase)
- C1D (C1D nuclear receptor corepressor)
- C6orf62 (chromosome 6 open reading frame 62)
- CACNB2 (calcium voltage-gated channel auxiliary subunit beta 2)
- CCL5 (C-C motif chemokine ligand 5)
- CCR3 (C-C motif chemokine receptor 3)
- CD44 (CD44 molecule (IN blood group))
- CD80 (CD80 molecule)
- CD86 (CD86 molecule)
- CD93 (CD93 molecule)
- CDC40 (cell division cycle 40)
- CDC5L (cell division cycle 5 like)
- CDK10 (cyclin dependent kinase 10)
- CEP104 (centrosomal protein 104)
- CEP97 (centrosomal protein 97)
- CILP (cartilage intermediate layer protein)
- CLCNKB (chloride voltage-gated channel Kb)
- COX7C (cytochrome c oxidase subunit 7C)
- CPA2 (carboxypeptidase A2)
- DRD1 (dopamine receptor D1)
- DSG2 (desmoglein 2)
- DYSF (dysferlin)
- E2F5 (E2F transcription factor 5)
- ECEL1 (endothelin converting enzyme like 1)
- EHMT1 (euchromatic histone lysine methyltransferase 1)
- ELF5 (E74 like ETS transcription factor 5)
- FAM149B1 (family with sequence similarity 149 member B1)
- FASTKD2 (FASTK mitochondrial RNA regulator 2)
- FLJ11292
- FMO5 (flavin containing dimethylaniline monoxygenase 5)
- FNDC3A (fibronectin type III domain containing 3A)
- GCAT (glycine C-acetyltransferase)
- GJB5 (gap junction protein beta 5)
- GMNN (geminin DNA replication inhibitor)
- GNB5 (G protein subunit beta 5)
- GREM2 (gremlin 2, DAN family BMP antagonist)
- GRK3 (G protein-coupled receptor kinase 3)
- GTF2E2 (general transcription factor IIE subunit 2)
- HOXA10 (homeobox A10)
- ISL1 (ISL LIM homeobox 1)
- KCNJ12 (potassium inwardly rectifying channel subfamily J member 12)
- LHFPL6 (LHFPL tetraspan subfamily member 6)
- LPAL2 (lipoprotein(a) like 2 (pseudogene))
- MELK (maternal embryonic leucine zipper kinase)
- MRPS16 (mitochondrial ribosomal protein S16)
- NEU2 (neuraminidase 2)
- NFE2L2 (NFE2 like bZIP transcription factor 2)
- PANX1 (pannexin 1)
- PARD3 (par-3 family cell polarity regulator)
- PDE4DIP (phosphodiesterase 4D interacting protein)
- PRKCI (protein kinase C iota)
- PTPRF (protein tyrosine phosphatase receptor type F)
- PTPRJ (protein tyrosine phosphatase receptor type J)
- PYGL (glycogen phosphorylase L)
- SLC37A4 (solute carrier family 37 member 4)
- SYK (spleen associated tyrosine kinase)
- TMEM144 (transmembrane protein 144)
- TMEM258 (transmembrane protein 258)
- UFM1 (ubiquitin fold modifier 1)
- WEE1 (WEE1 G2 checkpoint kinase)

Down-regulated or lower (98):
- PKLR (pyruvate kinase L/R)
- COLGALT2 (collagen beta(1-O)galactosyltransferase 2)
- GHITM (growth hormone inducible transmembrane protein)
- DUSP10 (dual specificity phosphatase 10)
- GMFB (glia maturation factor beta)
- PRRC2C (proline rich coiled-coil 2C)
- CREBZF (CREB/ATF bZIP transcription factor)
- RALBP1 (ralA binding protein 1)
- BRF1 (BRF1 general transcription factor IIIB subunit)
- NPR1 (natriuretic peptide receptor 1)
- CRHR1 (corticotropin releasing hormone receptor 1)
- PNLIPRP2 (pancreatic lipase related protein 2 (gene/pseudogene))
- AURKB (aurora kinase B)
- PIK3R4 (phosphoinositide-3-kinase regulatory subunit 4)
- GTF2IRD1 (GTF2I repeat domain containing 1)
- HHLA1 (HHLA1 neighbor of OC90)
- BBS4 (Bardet-Biedl syndrome 4)
- CCDC30 (coiled-coil domain containing 30)
- SMNDC1 (survival motor neuron domain containing 1)
- CSTF2T (cleavage stimulation factor subunit 2 tau variant)
- CDC14B (cell division cycle 14B)
- COIL (coilin)
- COG2 (component of oligomeric golgi complex 2)
- METRN (meteorin, glial cell differentiation regulator)
- CREBBP (CREB binding lysine acetyltransferase)
- LCOR (ligand dependent nuclear receptor corepressor)
- APMAP (adipocyte plasma membrane associated protein)
- FCGR2C (Fc gamma receptor IIc (gene/pseudogene))
- CACNB1 (calcium voltage-gated channel auxiliary subunit beta 1)
- EMP1 (epithelial membrane protein 1)
- STX1A (syntaxin 1A)
- CRELD1 (CRELD disulfide isomerase 1)
- GATD3 (glutamine amidotransferase class 1 domain containing 3)
- SGCB (sarcoglycan beta)
- ACO2 (aconitase 2)
- ANGPTL2 (angiopoietin like 2)
- ALDH1L1 (aldehyde dehydrogenase 1 family member L1)
- DCHS2 (dachsous cadherin-related 2)
- NPEPL1 (aminopeptidase like 1)
- IL16 (interleukin 16)
- CALCB (calcitonin related polypeptide beta)
- NPHS1 (NPHS1 adhesion molecule, nephrin)
- ITPR1 (inositol 1,4,5-trisphosphate receptor type 1)
- COQ2 (coenzyme Q2, polyprenyltransferase)
- LCP1 (lymphocyte cytosolic protein 1)
- SPATA2 (spermatogenesis associated 2)
- CD86 (CD86 molecule)
- CNPPD1 (cyclin Pas1/PHO80 domain containing 1)
- EGFR (epidermal growth factor receptor)
- MKNK1 (MAPK interacting serine/threonine kinase 1)
- HBP1 (HMG-box transcription factor 1)
- ARID5B (AT-rich interaction domain 5B)
- DHRS7 (dehydrogenase/reductase 7)
- AK2 (adenylate kinase 2)
- KAT6A (lysine acetyltransferase 6A)
- AGO1 (argonaute RISC component 1)
- CD8A (CD8 subunit alpha)
- CCDC93 (CCC complex scaffolding subunit CCDC93)
- PCGF2 (polycomb group ring finger 2)
- HOXD11 (homeobox D11)
- C1RL (complement C1r subcomponent like)
- PLSCR3 (phospholipid scramblase 3)
- HTR3A (5-hydroxytryptamine receptor 3A)
- NPHS2 (NPHS2 stomatin family member, podocin)
- NRCAM (neuronal cell adhesion molecule)
- TMEM230 (transmembrane protein 230)
- ATF6 (activating transcription factor 6)
- ATXN7L1 (ataxin 7 like 1)
- IKBKE (inhibitor of nuclear factor kappa B kinase subunit epsilon)
- CSF3 (colony stimulating factor 3)
- SORBS3 (sorbin and SH3 domain containing 3)
- BHLHE40 (basic helix-loop-helix family member e40)
- GCFC2 (GC-rich sequence DNA-binding factor 2)
- APOBEC3G (apolipoprotein B mRNA editing enzyme catalytic subunit 3G)
- MPZL1 (myelin protein zero like 1)
- TESK1 (testis associated actin remodelling kinase 1)
- PAPPA2 (pappalysin 2)
- DDR2 (discoidin domain receptor tyrosine kinase 2)
- FBXL6 (F-box and leucine rich repeat protein 6)
- COL14A1 (collagen type XIV alpha 1 chain)
- GOLT1B (golgi transport 1B)
- GMDS (GDP-mannose 4,6-dehydratase)
- ADAMTS8 (ADAM metallopeptidase with thrombospondin type 1 motif 8)
- GDPD5 (glycerophosphodiester phosphodiesterase domain containing 5)
- DNTTIP2 (deoxynucleotidyltransferase terminal interacting protein 2)
- DKC1 (dyskerin pseudouridine synthase 1)
- BICD2 (BICD cargo adaptor 2)
- KIF15 (kinesin family member 15)
- COQ4 (coenzyme Q4)
- MUC1 (mucin 1, cell surface associated)
- CREB1 (cAMP responsive element binding protein 1)
- CSGALNACT2 (chondroitin sulfate N-acetylgalactosaminyltransferase 2)
- ICOS (inducible T cell costimulator)
- GATM (glycine amidinotransferase)
- RLBP1 (retinaldehyde binding protein 1)
- DR1 (down-regulator of transcription 1)
- ATG3 (autophagy related 3)
- BTN3A3 (butyrophilin subfamily 3 member A3)

Gene set: CPC013 SKB 24H-BRD-K83336168-10.0
